Organism: Homo sapiens
Source: Harmonizome dataset LINCS L1000 CMAP CRISPR Knockout Consensus Signatures
Set type: gene perturbation
Association: gene-gene associations by differential expression of gene A following perturbation of gene B
Measurement: gene expression by L1000 assay

Increased expression (250):
PRDX2, LTF, HACD3, GAPDH, SERPINA3, SIRT3, COCH, DNAJA3, INPP4B, CHKB, TRPS1, GPM6B, CDC42, SIAH2, GPR37, CLU, DCLK1, ELANE, GRIA2, SLC16A1, FHL1, PSRC1, SELENOP, COL4A5, FABP7,
ANK2, IL32, MMP7, GNAS, GAL, CCNA2, PGD, ARG2, KRT19, IL27RA, ANPEP, CHAC1, SEPHS1, ASNS, TUBB2B, GNA13, KIF14, PLBD1, CPD, ARL6IP5, COL1A2, BCHE, DIXDC1, UBE2E3, SGCB,
RAD23B, FUCA1, GULP1, HIPK3, NELL2, LDB3, CHI3L1, BMAL2, H2AX, SORL1, STK39, ATP2B4, MMP2, H1-0, FBN2, LUM, GAP43, ANP32E, ACTA1, SMARCA1, COL3A1, TBL1XR1, CHPT1, EPCAM, ATP1A2,
DLG1, EPN2, NPY1R, ALDH9A1, LGR5, ZHX2, IARS2, INSIG1, CST3, BMPR1A, UXS1, SOX11, LPAR1, ACTB, GABRP, ZIC1, HMGB1, DNM3, AKAP7, AURKB, CST7, COLGALT2, SLC37A4, RAB38, GDE1,
TYRP1, CTSB, SRP9, TGFBR3, MARCHF7, LRRC17, AKR1C2, CHI3L2, CD46, DIRAS3, MPZL2, DLK1, TRIM2, ARHGEF12, COQ8A, TFPI, FBLN1, CPVL, ASPM, CCN3, GTF2I, ASF1A, DENND2D, PLEKHB1, SUCLG2,
XIC, C1RL, SORBS2, SUSD5, CSRP3, MAPK1, NFIB, GASK1B, KLRB1, NELFCD, GNAZ, TCFL5, ANKRD10, ENAH, ATP6V0E2, CSF3R, RNF128, GSAP, ALDH3A2, H2AC25, GPR171, EREG, CREB5, ADGRL3, ADGRA3,
HDGF, MOCOS, FZD3, USP14, RORA, BMI1, EDEM3, ARHGAP12, CDC20, CAPZB, DCLRE1C, ZNF22, ALB, RAB25, TSPAN13, GSTT1, RHOB, ZBTB16, NCK1, CCL14, TIMP1, PRSS8, PROM1, CPOX, ZMYND11,
ST8SIA1, LMO3, RSU1, ADIPOR2, TNC, PIP4K2B, RAD21, IRF6, TNNC2, FCMR, NUCKS1, MAN1A1, RPN2, TMEM254, CEP350, CTSC, CERS2, BANK1, CPB1, EXOC5, GZMA, SRSF1, CCR7, PRTN3, ZNF652,
IL17RB, ELL2, CDS1, HMBS, HSPB6, ANP32A, KIF1B, CDO1, IFITM1, PUM2, LYST, SEMA4C, ECHDC2, SYNE3, DPT, MYOT, IL13RA2, SEMA3A, PSAT1, KRAS, PAK3, WFDC2, NCAM1, SLC35E3, NEK7,
SOSTDC1, MAP3K2, ADK, CXCL6, TBX3, FGFR2, MBNL1, VAMP3, FAM3C, FBXL14, MSX1, RCN2, PITPNC1, FAR2, ACP6, SLN, OLFM4, NFATC3, ERGIC3, MKNK2, DCAF10, PNKP, HMG20A, STEAP1, CPED1

Decreased expression (249):
BAMBI, RPS4Y1, PODXL, IFI27, MX1, IFIT1, IFI44, TFF1, NOTCH1, INHBB, SLC25A46, GARRE1, CDC42EP3, EDN1, HERC5, IFIT3, CCN2, PTGER4, IRF7, KRT14, SRGN, CHST1, ADM, BAX, SGK1,
MDK, TFPI2, ISG15, CRYM, CTSD, ATF3, MX2, LXN, RRAGD, COMP, RSAD2, NSA2, IFI44L, GPR137B, SP110, WWC1, SFRP4, IER5, LAMP5, TNFRSF10B, OAS3, SPATS2L, RGS4, RASIP1, GADD45B,
SCGB2A1, GPNMB, TRIM29, COL5A1, BASP1, BTG3, IFT20, IFI16, DACT1, CA12, DPEP1, KDM5D, WT1, NEAT1, PTEN, GCH1, PARP12, CD93, LYPD1, AREG, SLC7A7, HOXC10, HOXC6, KRT13, IFI6,
KLK11, XAF1, MARCKS, AQP3, INHBA, ADIRF, HTRA1, VWF, AOC1, LAT2, LYPLA1, EMP2, SPRED2, ADGRF5, GPX2, JMJD6, SLIT1, ZYX, KLK10, TFF3, CLGN, S100A9, LRRC32, SNAI2, MUC5B,
SLPI, TIMM9, MID1, THBS1, TBX2, RPL26L1, CXCL10, LAPTM5, EIF1AY, S100A8, KRT23, SDC1, TRIM22, SNAP25, IGF1R, GNG11, SLC17A3, LMNA, ISG20, MGLL, PBX3, PLXNC1, STK10, NPR3, FEM1C,
ENPEP, ALDH3B2, SEPTIN11, CXCL14, FXYD2, LAMB1, PIP, SLC12A8, TBC1D8, TP53I3, NUPR1, KRT17, SPINK2, FGFR3, LY86, CLDN10, PFKL, COXFA4L2, ATOX1, SCGB2A2, TNFRSF21, SPRY4, TMEM176A, AP3S1, PLAAT3,
SLC4A4, KCTD12, ETF1, OASL, HOXD1, FMO1, SMAD3, CDH11, SLC75A1, GABRE, AEBP1, RPA3, CDH17, MBD2, KLF10, LY96, U2AF1, LOC105375355, DPP4, LHFPL2, KRT20, DSG3, ICAM2, IL1B, COLEC11,
ITGB4, BEX4, CEACAM5, DAB2, FOLR1, TRAPPC3, MUC2, HPGD, DAPK1, DNAJC15, PITX3, CSRP1, LIMCH1, UPK1B, FOS, SEMA3F, DUSP7, PFDN6, TDO2, CSRP2, KLK6, LZTFL1, UCP2, MAMLD1, FXR1,
DDX3Y, ADGRG1, UCHL3, ATP2A3, HERC6, BAG1, CDH5, RCAN1, THG1L, IGF1, NPAS2, TUBB6, FOSB, ARAP3, SWAP70, RFTN1, FHL2, HSD11B2, TXN, CES1, PLEK, KLK8, GJB1, COL7A1, GMFG,
UBE2L6, FABP4, LMO2, UBE3C, CX3CR1, MCTS1, COL16A1, TNFSF10, PLXND1, OAS2, SPON1, F2RL1, RGS10, PRODH, CST1, RHCG, OLFML2A, ETS2, IK, FGB, KRT6A, NEO1, ASRGL1, LIMS1

Set: SKIC3
SKI3 subunit of superkiller complex (NCBI Entrez Gene Database, 9652)
Link: https://ncbi.nlm.nih.gov/gene/9652
